Silenced gene: SPTAN1
Species: Homo sapiens
Database: CM4AI KOLF21J CRISPRi Gene Perturbation Atlas, Harmonizome

Up-regulated genes (243):
AANAT, ACSBG2, ACVR2B, ADAMTS17, ADARB2, ADRA1B, AGAP1, AGTR1, AIFM3, ALDH6A1, ANKDD1A, AQP7, ARHGAP15, ARL5C, ART1, ASCL5, ASZ1, ATP2B3, BARHL2, BATF, BCAR1, BIVM, BLZF1, BRD2, BSND,
BSX, C8orf58, C8orf89, C9orf57, CACNA2D4, CACNG1, CALHM2, CCDC9B, CD8B, CDH1, CDKN2A, CDX1, CEP295NL, CFAP52, CHM, CHRD, CHRNA1, CHRNB3, CLDN16, CLEC12B, CLEC1A, CLSTN1, CNGB1, CNOT1, CNTNAP4,
COPZ2, CPSF4L, CST1, CTXN2, CTXND1, CUBN, CXCL11, CXorf65, CYP26B1, CYTH2, DDC, DDX11, DDX4, DERL1, DLL4, DMBX1, DNAAF1, DOK6, DUSP8, EDN3, EFCAB9, ENTPD8, ERBB2, ERVV-1, EXOC3L4,
FBN2, FHL5, FIBIN, FOXC1, GAD1, GADL1, GALP, GATA4, GGT5, GJB3, GJD4, GNPTG, GP5, GPR151, GPR35, GRAP, GSTZ1, HBA2, HIC1, HNRNPM, HRCT1, HS3ST6, IL17REL, IRF1, ITGA2B,
ITGB5, KCNK9, KCNT1, KLF1, LAPTM5, LGSN, LILRA6, LIPG, LOC124906892, LPCAT1, LRRC25, LRRC72, LTB4R2, MAGEB1, MAGED4, MAP3K7CL, MCHR2, MIB1, MKI67, MKRN1, MMEL1, MPZ, MS4A4A, MSH6, MTCP1,
NBPF8, NECTIN4, NEU3, NOC2L, NPAP1, NPIPB8, NPY4R2, NXNL1, OAZ2, OCSTAMP, ODAPH, OLIG3, OLR1, OR2B11, OR2J3, OR2L3, OR52H1, OR52K1, OR52P1, OR9A4, OSGIN1, OTOP2, OXER1, PAMR1, PCDHB14,
PDILT, PGAM4, PGBD2, PHETA1, PHF13, PITX2, PLAU, PLPPR2, PLXNA1, PODN, POF1B, PON1, POTEC, PRAC1, PRAF2, PRH1, PRND, PRODH2, PRRT4, PRUNE2, PSG9, PTBP1, PTGIR, RAD51AP2, RGS21,
RGS4, RIOK1, RIPOR2, RNASE7, RRAD, RSPO3, RUMY1, S100Z, SAP30, SCART1, SCGN, SDR16C5, SERPINB5, SFPQ, SFTPB, SFXN3, SHB, SLC22A14, SLC25A28, SLC26A5, SLC37A2, SLC38A3, SLC39A12, SOSTDC1, SOWAHB,
STAP1, SUSD1, SWT1, TAF12, TBC1D28, TBPL2, TBX3, TECRL, TEKT5, TGFBR3L, THEM5, THNSL2, THOC1, THSD1, THYN1, TKTL1, TM4SF20, TMEM138, TMEM207, TNFSF18, TNS4, TOM1L2, TRAPPC2L, TRIM50, TRMT61A,
TRPM8, TSC2, TSPAN19, TTR, UBE2H, UBXN4, UMAD1, WDR3, WDR37, XPNPEP2, YRDC, ZACN, ZAR1, ZC3HAV1, ZCCHC14, ZNF726, ZNF728, ZP2
